karakoline-3638
Homo sapiens, Harmonizome dataset CMAP Signatures of Differentially Expressed Genes for Small Molecules

Set type: small molecule perturbation
Association: gene-small molecule associations by differential expression of gene following small molecule perturbation
Measurement: gene expression by microarray

Increased expression (97):
ACTC1, AGRN, AJAP1, AK2, ARHGAP1, ASCL1, ATP2B4, AZGP1, BRD9, BRF1, C11orf16, CD101, CD7, CD80, CD82, CDON, CEACAM5, CLBA1, COL5A2, COL8A2, CR1, CSF1R, CYP17A1, CYP4F2, DCHS1,
DGCR5, DNAI2, DPY19L1P1, ECE1, EDA, EFNB3, EN2, ENPP1, ESM1, EXT1, F5, FAM171A1, FAM30A, GABRA5, GABRD, GAP43, GDF5, GNRH2, H2BC3, HBB, HFE, HYAL3, IFI6, IFNA14, ING2,
ITGB1, ITGB6, KANK1, KIAA0319L, KRT19P2, LINC00652, MEF2D, MGAT3, MRTFA, NEDD4L, NELL2, NLGN1, NOD2, NOTCH4, NYX, PAX2, PBXIP1, PKNOX2, PLTP, PPP3R1, PRDM12, RAP2B, RAPGEF5, REEP2, RERE,
RPLP2, S100B, SEC14L4, SKP2, SLC34A2, SPHK2, SULT1B1, SUN1, SYN2, TBX3, TEF, TFR2, TIMP3, TNFRSF25, TSC2, VCX2, ZFAND5, ZFYVE9, ZMIZ2, ZNF304, ZNF639, ZNF862

Decreased expression (98):
H1-3, LEFTY1, CATSPERZ, C3, ONECUT1, APOL6, NPR3, MADCAM1, DHX35, H2AC15, STEAP4, INHBE, MX1, YIF1B, SLC47A1, EPN1, PRKAA2, APOBEC3C, H3C7, PDE6B, H2BC14, CXXC4, CDK18, CDK3, DGKE,
OLAH, ERN2, SPRR2B, CSTA, SPINK1, LIME1, HTR1E, RAB3A, KLRB1, CUZD1, SLC1A2, CHRNA6, CDC42EP1, CDK6, NRN1, AKAP5, PIK3R5, LONRF3, PMCH, SNCAIP, THNSL2, DAPP1, C1orf21, ADH7, ARHGDIB,
F2RL2, SHANK1, RNF123, ITM2C, DOK5, SLC35G2, SLPI, TM4SF5, PPARG, CD8A, CDO1, NPTX1, TNFRSF8, DLL3, SLC52A1, DOK2, RPL13P5, FFAR2, OVGP1, POLM, VN1R1, SLC43A1, ABCB8, GPX2, AIRE,
TUBA3C, OSMR, TAOK1, CD1A, MMP13, ACTG2, KCNS1, NDE1, MICALL2, COX6A2, LSP1, NECTIN2, CNPY4, GPRC5D, ZNF76, NPY4R, PPP2R3B, IL2RB, NR3C2, RPGRIP1L, MYOZ3, RSPH14, NEAT1
